# CYP2S1

Organism: Homo sapiens
Source: Harmonizome dataset LINCS L1000 CMAP CRISPR Knockout Consensus Signatures
Set type: gene perturbation
Association: gene-gene associations by differential expression of gene A following perturbation of gene B
Measurement: gene expression by L1000 assay

cytochrome P450, family 2, subfamily S, polypeptide 1. This gene encodes a member of the cytochrome P450 superfamily of enzymes. The cytochrome P450 proteins are monooxygenases which catalyze many reactions involved in drug metabolism and synthesis of cholesterol, steroids and other lipids. This protein localizes to the endoplasmic reticulum. In rodents, the homologous protein has been shown to metabolize certain carcinogens; however, the specific function of the human protein has not been determined. [provided by RefSeq, Jul 2008] (NCBI Entrez Gene Database, 29785)

Increased expression (250):
IFI27, MX1, HSPA1A, HMOX1, IFIT1, KRT14, IFI6, ISG15, TIMM22, TFPI2, TAP1, PROM1, CDKN1A, MFAP5, NEAT1, ASS1, TM4SF1, PLK2, COMP, ADO, SLC38A1, IRF7, PARP12, SCGB2A1, RSAD2,
PLAAT3, AHNAK2, IFI44L, SOX9, IFIT3, TNFRSF10B, WDR7, COL16A1, TXLNA, CA2, NUPR1, SNAI2, IER5, SLC20A1, SSBP2, GADD45A, INHBA, KRT7, SGK1, CXCL10, F2RL1, FTH1, TIPARP, GAS6, MVP,
TRIM22, KLF6, UBE2L6, NT5E, STK26, MIR22HG, CTSK, SFRP4, OAS3, CRYAB, MAP1LC3B, LAMC2, SGCE, MYC, ANO1, AKAP12, ALDH7A1, ARHGAP29, IFI44, GCNT3, IRF9, DUSP7, GRAMD2B, SLC12A2, CLEC3B,
DUSP4, ZBED2, SLC2A6, KCTD12, THBS1, CXCL8, SCGB2A2, KLK11, RRAGC, MT1E, PEG10, HERC6, PDGFRL, PRSS3, KRT17, VPS4B, INPP4B, CCND3, PSMB8, AREG, CCN2, DDX60, RELB, SLC31A2, TOB1,
TENT5A, NAV3, CFB, MYRF, IFIH1, CHAC1, KLF10, KLK10, FN1, DCN, OAS1, ZMAT3, AMIGO2, ANXA3, GAS1, CTSA, PLK3, NPC1, SP100, LIMK2, RIGI, IGF1R, GULP1, DDX21, STAT1,
ANXA4, TIMP1, OPTN, NOTCH2NLA, CCNG2, OAS2, LGALS3BP, BEX4, RET, SUSD6, SIX1, SP110, WT1, SH3BP4, COL11A1, RRAGD, CXCL11, FHL2, FOXD1, HSPA2, ARMCX1, ZCCHC2, STK10, AKR1B1, BICC1,
TES, RNF6, WSB1, TRIB1, PERP, IRS1, DSP, SEPHS2, HSPA6, ADAR, CXCR4, NID2, NOAZFP, SAMD9, LAMB3, OSBPL1A, BIK, NCK2, ITPRID2, TSPYL5, TBC1D8, SMAD7, CYP1B1, NXN, FRMD4B,
ISLR, THBS2, TNIP1, HAUS3, SERTAD2, PCNA, HSPH1, MACIR, PDGFA, ADIRF, PRRG1, ATP6V1C1, RPS27L, KLK5, METRN, EPHA2, RRAD, CD55, OXTR, TTC39A, FYN, TNFAIP3, CLGN, NFKBIA, AHSA1,
CRIP1, JMJD1C, TWIST1, DNAJB1, SLC30A1, ENPP1, CCL20, CPT1A, KLF5, DYNC1LI1, RAP1GAP2, COL9A3, CAB39, DOCK9, SQSTM1, ANPEP, GPR137B, KRT23, PFDN2, LTBP2, SCUBE2, AHR, STC2, VPREB1, ETNK1,
LGALS4, HOXC10, GNL2, ASAP2, PIP, EHD1, PICALM, FGFR1, PFKP, SULT1C2, CTSD, PLAU, DUSP10, MYO6, HSPA4L, ATF3, NARS1, TRIM29, CDR2L, OSR2, MEX3C, AKAP9, IMPA1, GREM1, PTP4A1

Decreased expression (250):
CDH3, NELL2, LMO3, FASN, SLC5A6, S100A7, S100A9, SELENOP, IGFBP5, MMP12, SCD, ENO2, LTF, BIRC5, NTS, PRDX2, HPGD, DCXR, CAMK2N1, SLC6A8, BEX1, SLC47A1, PTCH1, S100A8, TMEM158,
NT5DC2, ALDH3A2, TNC, SERPINA1, EDNRB, PBX1, NHERF1, DIRAS3, NRGN, MLEC, AQP3, PSRC1, NRN1, LYN, RPS4Y1, RNF167, CFI, SRC, NQO2, RNASE6, FGFR3, KRT13, OIP5, COL1A2, LTA4H,
SPARC, COPS7A, GATD3, FRZB, RNASE2, NUSAP1, STXBP2, GTPBP8, HS2ST1, NR2F1, FABP7, RAB27A, NUCKS1, A2M, AKAP7, SELENBP1, DHFR, ID4, PCSK1, MS4A1, OLFM1, BRCA1, APOA2, RAB20, HDHD5,
CCNA2, CTNNA2, SPRR3, MEIS2, SPINK5, DHRS3, BCL2, SLC15A2, SORBS1, MSX1, NDRG2, GRIA2, ALOX5AP, TMEM14A, APOM, HILPDA, P3H2, SEPHS1, TSPAN6, SLC2A5, FADS1, APOBEC3B, IL2RB, MAP3K5, PLCB1,
PSIP1, LSM2, EPAS1, SLC2A4RG, TMEM38B, APOC2, SNX10, KIF20A, SCD5, PKIG, GATM, YWHAE, KLHDC3, ICMT, RHOB, SET, PRKCA, SPC25, LDB2, FCN1, SLC16A1, ASF1B, OPHN1, SLC38A10, ALDH4A1,
ALDH6A1, ETFB, RXRA, COQ2, ALDOC, TPI1, MPZL2, PIGB, ORM1, KDM5D, NMB, CEP70, SUB1, MAP2K6, HPF1, ACP6, CYP26A1, TYRO3, S100A12, MANSC1, AMD1, WNT5A, ANP32A, SOX13, IMPA2,
ITGAE, CASP1, RNASEH2A, PACSIN3, GPR65, ELP1, MTARC2, GCLC, CNN3, TMT1A, ACOX2, SV2A, SERPIND1, TIMELESS, GABBR1, SDC1, TMEM176A, GYPC, CLIC3, PAFAH1B3, OLFM4, CD48, TLN1, EXTL2, BCLAF1,
CADPS2, GNLY, CST7, FZD5, LTBP1, FLOT2, MAL, DENND2B, GGH, ALDH3A1, MRPL33, ACADM, FGR, NUDT21, SPTSSA, AMT, TMPRSS11E, ERP29, CA9, CD300A, FLOT1, PRF1, DNPH1, RPA3, ID1,
SFTPD, NEBL, HDAC6, AGA, LBR, LST1, NES, P4HB, PSMB6, NCKIPSD, GIMAP5, HBB, ACO1, CRKL, RANBP1, MOXD1, FABP1, SLC4A1, PDE4B, HOPX, PLOD2, MTARC1, HSDL2, EFEMP1, PRUNE2,
PCSK1N, NUP133, FGF13, SLC37A4, PLN, NDN, SLC3A1, PXMP2, GSTT1, CASC3, ADISSP, TFPI, CRADD, DENND2D, IL33, FCER1G, PARM1, LGR5, PCCA, GPC3, ALPL, PREB, SFTPA2, HAUS4, FMO5

Link: https://ncbi.nlm.nih.gov/gene/29785
